Silenced gene: ZNF705B
Species: Homo sapiens
Database: CM4AI KOLF21J CRISPRi Gene Perturbation Atlas, Harmonizome

Up-regulated genes (241):
A1CF, ABRA, ABTB1, ACOX2, ACSL5, ACSM1, ACSM5, ADAM20, ADAM21, ADGRE1, ADGRF5, ADIPOQ, ADRB1, ADTRP, AGL, AKR1C2, ALKBH8, AMER2, AMHR2, AMTN, ANGPTL5, ANKAR, ANKRD13B, ANKRD53, ANKRD63,
AQP1, AREG, ARL8A, ART4, ASB15, ASIC3, ATP13A4, B3GNT8, BANP, BATF2, BCO1, BHLHA9, BTG4, C19orf25, C19orf67, C1orf162, C5AR1, C5orf52, C9orf152, CALML6, CARD16, CATSPERE, CAVIN3, CCBE1, CCDC163,
CCDC42, CCDC92, CCNB1, CD22, CD52, CD6, CDK2AP1, CERCAM, CH25H, CHTF18, CITED1, CLDN34, CLIP3, CLRN1, CMPK2, CNN1, COX6A2, CSAG3, CST1, CTXND1, CXorf58, CYTH4, DCAF12L2, DHRS2, DHRS7C,
DIO1, DMRTB1, DNAAF6, DNAH12, DNAH6, DND1, DUSP10, DUSP13B, DYTN, EBF1, ECPAS, EFCAB3, ERAP2, ERMAP, ETNPPL, FAM216B, FAM221B, FBXO22, FERMT3, FHIP1B, FOXA1, GAGE1, GALNT5, GARIN6, GDF10,
GIMAP2, GNLY, GNRHR, GOLGA8K, GPR68, GTF2E1, GTF3C3, GTSF1, H2BW1, HBZ, HCN3, HLCS, HRCT1, HRH4, HSBP1L1, HSD17B13, HTR1B, HYAL3, IHO1, IL17REL, IL31RA, IQCJ, KLHL21, KLK1, KLRF1,
KRT20, KRTAP5-11, LARP7, LDHC, LEP, LIX1, LLPH, LMO1, LMOD2, LRRC15, LY9, LYNX1, MAGEA2, MAN2A2, MANSC4, MARVELD3, ME2, MED4, MEDAG, MEIS2, MIP, MS4A5, MT1M, MYO5C, NAPSA,
NHS, NIPAL4, NKPD1, NLGN3, NOS3, NUTM2F, NXF2B, OC90, OR4D9, OTOF, P2RY6, PHGR1, PLN, POLD2, POU2AF2, PPP1R13B, PROX2, PRPF40B, PRSS21, PTGES3L, PTH1R, PTPMT1, PTPRE, RDH12, RENBP,
RNASE1, RNF145, RNF227, RP1, RPL3L, RTL5, S1PR5, SELPLG, SERPINA9, SFTPB, SGMS2, SH2D4B, SH3TC2, SIX2, SLC16A11, SLC39A5, SPMAP2L, SPNS3, SPON2, SPRR2F, STAC2, TAF7L, TAFA3, TAS1R3, TAS2R19,
TBC1D10C, TBX10, TBX21, TBXT, TCEA3, TEX12, THAP7, THG1L, THSD8, TLR5, TM4SF19, TMEM132C, TMEM151A, TMEM62, TNFRSF14, TNFRSF19, TNNI3K, TP53TG5, TRIM69, TSEN2, TTC16, TTC22, TUBA3D, UNC13C, UPF2,
USH1G, USP26, VSIR, VSTM5, VWC2L, WFDC1, XPNPEP2, YEATS4, YIPF7, ZCCHC12, ZDHHC22, ZG16, ZNF396, ZNF768, ZNF831, ZSCAN31
